Gene list: GSE188570,GSE188571 3 V 4 DECITABINE HUMAN
Species: Homo sapiens
Database: Enrichr library RummaGEO DrugPerturbations 2025
Study: GSE188570, GSE188571
Set type: genes differentially expressed after treatment with a drug or compound
Resource: https://rummageo.com/

Up-regulated or higher (1088):
AACS, AARD, ABCA12, ABHD2, ABI2, ABLIM1, ABRAXAS2, ACAP1, ACCS, ACD, ACE, ACKR4, ACOT11, ACOT9, ACOXL, ACTG2, ACTN1, ACVR2B, ACY3, ACYP2, ADA2, ADAM18, ADD3, ADGRG6, ADORA2A,
ADRB1, AEBP1, AGAP4, AGAP6, AGO2, AHDC1, AHI1, AIF1, AIF1L, AIM2, AK1, AKAP1, AKAP10, AKAP7, AKR1E2, ALDH5A1, AMPD3, ANAPC16, ANGPTL2, ANKEF1, ANKRD22, ANKZF1, ANXA11, ANXA2, ANXA9,
AOAH, AP1S2, AP1S3, AP2A2, AP5S1, APBA2, APBB1IP, APEH, APH1B, APLN, APOBEC3F, APOC2, APOL1, APOL2, APOL4, APOL6, APOLD1, ARFGAP1, ARFIP1, ARHGAP29, ARHGAP8, ARHGEF17, ARHGEF3, ARHGEF35, ARHGEF6,
ARID3A, ARID5B, ARPC2, ARRB1, ASAP1, ASCL4, ASF1A, ASIC1, ASNS, ATF7, ATOH8, ATP10A, ATP11B, ATP13A3, ATP2A3, ATP6V1G1, ATP8A2, ATP8B4, ATRNL1, ATXN1, ATXN3, ATXN7L1, B4GALNT1, B4GALT5, BACE2,
BACH2, BAHCC1, BANK1, BBS2, BCAR1, BCAS1, BCL2L1, BCR, BEX5, BICDL2, BIRC3, BLACAT1, BLM, BNC2, BNIP3, BRD3, BRD3OS, BRDT, BRK1, BSPRY, BTG4, BUB1B-PAK6, BUB3, C10orf88, C14orf132,
C17orf67, C19orf47, C20orf204, C2orf81, C3, C9orf43, C9orf78, CABLES1, CACFD1, CACNA2D4, CACNB2, CACUL1, CALCOCO2, CALHM1, CALU, CALY, CAMSAP1, CAPN13, CARD16, CARHSP1, CBFA2T3, CBX2, CCDC146, CCDC181, CCDC33,
CCL25, CCM2, CCNJL, CCNYL1, CCR8, CCRL2, CD244, CD248, CD3D, CD44, CD5, CD52, CD79B, CD82, CD83, CD86, CD8B, CD96, CDC50B, CDH15, CDH23, CDHR1, CDK1, CDK16, CDT1,
CELF2, CEP41, CEP85L, CES2, CFAP92, CFP, CGREF1, CHD9, CHID1, CHMP4B, CHPF, CHRM3, CHRNA5, CHRNA6, CHRNE, CIB1, CKAP4, CKAP5, CKM, CKMT1B, CLCN3, CLDN7, CLEC12A, CLEC1B, CNKSR3,
CNPY3, CNTLN, CNTROB, COIL, COL1A1, CORO1B, CORO2A, COX15, CREB3L2, CRELD1, CRYBG1, CRYBG2, CSNK2A2, CSTA, CTAGE8, CTNS, CTRL, CTSH, CTTNBP2NL, CTU2, CUX1, CXXC5, CYB561, CYB5D2, CYBRD1,
CYLD, CYP51A1, CYRIB, CYS1, CYSLTR1, CYTH4, CYTIP, DARS1, DCAF16, DCX, DDRGK1, DDX50, DDX60L, DEGS2, DENND1C, DEPP1, DGAT1, DHTKD1, DHX33, DHX40, DLEC1, DLG1, DLGAP4, DMAC1, DNAAF1,
DNAAF11, DNAAF9, DNAH14, DNAJB1, DNAJC12, DNAJC24, DNAJC8, DNMT3B, DNPEP, DNTTIP1, DOCK8, DPEP2, DPF1, DPF3, DPH1, DRC2, DSTN, DUSP6, DYNLL2, DYRK3, E2F6, EDN1, EEF2K, EEIG1, EEPD1,
EFCC1, EFR3A, EGLN3, EIF5AL1, ELAPOR1, ELOF1, ELOVL2, ELOVL6, EMILIN2, ENTPD1, ENTPD6, EPCAM, EPHA1, EPS8L2, ESPN, ESRP1, ETHE1, ETS1, ETS2, ETV6, EVI2B, EVPL, EXOSC6, EXPH5, EZR,
F2RL3, F8A2, F8A3, FABP6, FAH, FAM110A, FAM117B, FAM120B, FAM171A1, FAM227A, FARSB, FASN, FAT1, FBXO25, FBXO45, FBXO9, FCGRT, FCMR, FDFT1, FES, FGD2, FGD4, FGF20, FHL2, FILIP1L,
FIMP1, FLNB, FN1, FOLR2, FOSL2, FOXN3, FOXO3, FOXP1, FRAT1, FRG1, FRY, FUCA2, FURIN, FXYD2, FYN, GAB2, GABARAP, GABARAPL1, GALNT11, GALNT2, GALT, GAS2L3, GAS7, GATA2, GATA3,
GBP1, GBP2, GBP4, GBP5, GCNT1, GCSAM, GEMIN4, GHRH, GHRL, GIMAP4, GIMAP7, GINS1, GLB1L, GLDC, GLG1, GLRX3, GLUL, GMCL1, GMPPA, GNA15, GNAI2, GNAQ, GNB1L, GNB5, GNG4,
GNGT2, GNLY, GNPDA1, GOLGA6B, GOLGA8M, GOLGA8N, GOLGA8O, GOPC, GPAT2, GPATCH2L, GPBP1L1, GPR158, GPR174, GPR183, GPR37, GPR65, GRAMD1C, GRAP2, GRIA2, GRID1, GRK3, GRK5, GSAP, GTPBP6, GUCY1A1,
GVQW3, GXYLT2, H2AZ2, H2BC15, H2BW2, HACD1, HCST, HEG1, HEMK1, HERC4, HEYL, HIC1, HILPDA, HIP1, HM13, HMGCS1, HOXA13, HOXA3, HOXA9, HOXB13, HS3ST3A1, HS3ST3B1, HSDL1, HUNK, ICOSLG,
ID2, IDH2, IFI16, IFITM10, IFITM2, IFITM3, IFT20, IFT80, IGBP1, IGFBP4, IGLL1, IKZF2, IKZF3, IKZF4, IL10RA, IL16, IL18BP, IL2, IL23A, IL32, IL7R, INA, INCENP, INF2, ING1,
ING3, INPP4A, INPP4B, IPCEF1, IQSEC3, IRF1, ITGA1, ITK, ITM2A, IVNS1ABP, JAG2, JAKMIP3, JAML, JARID2, JMY, KAT14, KAZN, KBTBD2, KCNA6, KCNK1, KCNMB3, KCNN4, KCNT1, KDF1, KDM4B,
KIAA0930, KIAA1958, KIF16B, KIF1C, KIR2DL4, KIR2DL5B, KIR2DS5, KLF13, KLF2, KLF3, KLF6, KLHDC7B, KLHL24, KLHL5, KLRB1, KRT7, KRT80, KRT86, L1CAM, LAIR1, LAIR2, LAMA4, LAMP2, LAPTM5, LCOR,
LDLRAD2, LDLRAD4, LDLRAP1, LEF1, LGALS3BP, LGALS9C, LHX1, LIN28B, LLGL1, LMBR1, LPAR5, LPAR6, LPIN1, LPIN2, LRG1, LRPAP1, LRRC18, LRRN3, LTB, LZTS3, MACF1, MACROD1, MAN2A2, MAP10, MAP3K3,
MAP3K6, MAP7, MAPKAPK3, MAPT, MARCHF9, MAVS, MBD5, MBOAT2, MCIDAS, MCM10, MCM3, MEA1, MED31, MEGF6, MESD, METAP1, METTL16, MEX3A, MFHAS1, MGA, MGAT4A, MICOS10-NBL1, MICU3, MIMS1, MIOX,
MKNK2, MKS1, MLF1, MMAB, MMP1, MMP14, MMP24OS, MMP28, MMP9, MND1, MNMIP1, MNS1, MREG, MRPL14, MRPL37, MRPS16, MRPS18A, MS4A1, MS4A10, MST1R, MSX2, MTCH1, MTG1, MTMR9, MTURN,
MUSK, MVK, MXD1, MXD4, MYADML2, MYH10, MYL11, MYO18B, MYO1E, N4BP3, NAT8, NAV1, NCAPG, NCOA4, NCR2, NCR3, NDE1, NDUFAF6, NEDD4L, NEDD9, NEFH, NEK6, NELFB, NEXN, NFATC4,
NFIA, NFKBID, NFKBIZ, NFXL1, NHERF2, NIBAN2, NIPSNAP1, NKD2, NKX2-2, NKX6-2, NLK, NLRP1, NMD3, NMT2, NOL4L, NPEPL1, NPM2, NPTX1, NR1H3, NR2F2, NREP, NRN1, NSDHL, NSFL1C, NSUN6,
NT5DC1, NTNG2, NUAK1, NUCB2, NUDC, NUDCD3, NUDT12, NUDT4, OAS2, OAS3, OGN, OPTN, OR2A7, ORAI2, ORC4, OSBPL2, OSBPL3, OSBPL5, OTUD5, OTULINL, OVOL2, P2RY10, P4HA1, PACS2, PAFAH1B1,
PALLD, PANK2, PAQR8, PARM1, PARP8, PARVB, PARVG, PCDHA6, PCMTD2, PCNX4, PDCD4, PDE3B, PDE4B, PDE4DIP, PDGFC, PDGFRB, PDHX, PDIA6, PDRG1, PEAK1, PELP1, PFKFB3, PFKM, PGK1, PGLYRP4,
PGM2L1, PGRMC2, PHACTR4, PHGDH, PHKG1, PHLDA2, PHLDB3, PIK3CA, PIKFYVE, PIN4, PIP4K2A, PITPNA, PKP2, PLA2G12A, PLA2G4A, PLAC8, PLCB2, PLCG1, PLEKHG3, PLEKHO1, POLDIP2, POLE3, POLR2I, PORCN, POTEE,
POU2F2, PPP1R1B, PPP1R9B, PPP2R2D, PRAF2, PRKAR2A, PRKCE, PRKG2, PRKX, PRMT2IP, PROC, PROSER2, PROSER3, PRPF18, PRR29, PRSS57, PRUNE2, PSKH1, PSMC4, PSMF1, PTEN, PTER, PTMS, PTP4A3, PTPN1,
PTPN12, PTPN4, PTPN7, PTPRA, PTPRE, PTRHD1, PVR, PWWP3A, PXK, QPRT, RAB10, RAB11FIP1, RAB25, RAB27A, RAB33B, RAB36, RAB37, RAB44, RAB6A, RAB8B, RABEPK, RABL6, RALGAPA2, RALGPS2, RALY,
RANBP3, RAP1B, RASA4B, RASGEF1A, RASSF2, RASSF4, RBCK1, RBFOX3, RBM33, RBMS1, RBPJ, RCAN2, RCAN3, RCSD1, REL, REPS1, RETREG2, REXO2, RFTN1, RFX2, RGPD1, RGS16, RGS8, RHOH, RHPN1,
RIBC2, RLIM, RLN2, RNASE6, RND3, RNF114, RNF144A, RNF145, RNF168, RNF181, RNF183, RNF24, RNLS, RNMT, RPL15, RPL37A, RPRM, RPS6KA3, RPS6KA5, RRAGD, RSPH9, RSU1, RTL10, RTL4, RTL6,
RTN3, RXRA, RYBP, S100A2, S100B, S100P, S100Z, SAE1, SAMHD1, SAPCD2, SAR1A, SBK1, SCML1, SCML4, SCN4A, SCO1, SDHA, SEC31B, SELPLG, SEMA4A, SEMA4D, SENP2, SERPINE2, SFTPA2, SFXN2,
SGK1, SH3BP5, SH3GLB2, SH3PXD2A, SHLD1, SHROOM3, SIM1, SKA2, SKAP1, SKOR1, SLAMF1, SLC17A9, SLC25A11, SLC25A23, SLC25A35, SLC25A36, SLC2A3, SLC35F3, SLC39A12, SLC39A8, SLC43A2, SLC46A1, SLC5A10, SLC7A8, SLC9A2,
SLCO1B1, SLCO4A1, SLFN12, SLFN5, SLIT3, SMAD3, SMAD5, SMAD6, SMAGP, SMARCA1, SMARCB1, SMC1B, SMG9, SMIM10, SMIM24, SNAI3, SNAPC3, SNRPB2, SNRPN, SNX17, SNX5, SOX2, SOX4, SPAG16, SPATA12,
SPATA17, SPATA31H1, SPEG, SPNS1, SPNS3, SPOCK2, SPRYD3, SPRYD4, SPTBN1, SPTBN2, SQLE, SSBP2, SSBP3, SSH1, ST13, ST3GAL1, ST8SIA4, STAM, STAP1, STAT1, STK16, STMN1, STOM, STRA6, STRBP,
STS, STX5, STYK1, SUCNR1, SUN2, SUPT4H1, SUPT7L, SUSD1, SUSD4, SV2B, SYCP2, SYNGR1, SYS1, SYTL1, SYTL2, SYTL3, TAC4, TACC2, TAF3, TARP, TASP1, TBC1D16, TBC1D5, TBC1D9, TBL1XR1,
TC2N, TCEAL1, TCEAL4, TCF7, TCF7L2, TCP11L1, TCP11L2, TCTN3, TESPA1, TET1, TEX15, TFDP2, TFEC, TGFBR1, THY1, TIMM22, TIMP2, TIPE1, TIRAP, TKT, TLCD2, TLL1, TMC6, TMEM107, TMEM120B,
TMEM123, TMEM134, TMEM141, TMEM170B, TMEM18, TMEM200A, TMEM225B, TMEM229B, TMEM234, TMEM43, TMEM86A, TMEM97, TMOD2, TMOD3, TMX4, TNFAIP3, TNFRSF14, TNFSF10, TNFSF8, TNNI2, TNNI3, TNS4, TOP1MT, TOX, TPCN2,
TPM2, TRAF1, TRAF3IP2, TRAM2, TRDMT1, TRIB2, TRIM16, TRIM32, TSC22D1, TSPAN2, TSPAN32, TSPAN4, TSPYL1, TSR2, TTC17, TTC32, TTC9, TTLL4, TTR, TUBB4B, TUBGCP2, TULP3, TUNAR, TVP23C-CDRT4, TXK,
TXLNB, TXNIP, TXNRD3, UBA2, UBAC1, UBASH3A, UBASH3B, UBE2H, UBXN11, UBXN7, UGCG, UGP2, ULK2, UPK1A, USP11, USP28, USP44, USP53, VASP, VCAM1, VEGFA, VIPR1, VPS28, VPS35L, VPS37B,
WARS1, WASF2, WDR27, WDR54, WDR6, WDR74, WDTC1, WEE1, WT1, WTAP, XAF1, XCL1, XRN2, YEATS4, YIF1B, YME1L1, ZBED3, ZBED4, ZBTB16, ZBTB20, ZBTB35, ZDHHC3, ZDHHC9, ZFHX3, ZFP28,
ZFP30, ZIM3, ZKSCAN2, ZMAT3, ZMYND11, ZMYND8, ZNF100, ZNF22, ZNF260, ZNF275, ZNF280B, ZNF292, ZNF318, ZNF33B, ZNF395, ZNF419, ZNF426, ZNF428, ZNF429, ZNF487, ZNF493, ZNF503, ZNF510, ZNF518A, ZNF554,
ZNF607, ZNF629, ZNF701, ZNF71, ZNF714, ZNF736, ZNF761, ZNF780B, ZNF808, ZNF829, ZNRF1, ZRANB1, ZSCAN9

Down-regulated or lower (1031):
ZDHHC20, MYO5B, C18orf54, TRIO, TMX3, TUBB, EPHB1, POMC, TMPRSS2, ZNF24, PTP4A2, AP1G1, ELOVL4, UBA52, PPTC7, DDX3Y, METRNL, SCAMP3, PSME2, SLC38A10, TIMM8B, S1PR5, TMEM167A, RNF213, SLC25A37,
MMAA, AP1M1, ACSL1, DDX52, CISD2, SSX2IP, OSGIN2, ZNF516, SMPDL3A, DDA1, RGS4, MPRIP, ZNF687, NCF2, CCR7, REC8, GGA2, PRRX1, DCXR, NKX2-6, NRAS, TJP2, KDM5D, WDR77, FJX1,
NCF4, CASC3, ZNF678, MRPS7, RASA3, HLA-DQB2, EGFL8, ST6GALNAC4, KHDC4, ANAPC11, ZNF124, HLA-DQA1, DGKQ, RER1, ETFB, FAM135A, TFB1M, MED12L, COX7C, IL17RE, SCAMP2, UQCRB, LYST, DPP4, RETREG1,
ZIC5, GNA12, CDC73, GINS3, CPXM1, PIAS2, TSEN15, VWA1, ATOX1, DENND2D, NUCKS1, NKX2-8, GCDH, RABIF, FAM3C, NT5DC2, PHKA1, ROCK1, NEBL, ISG20L2, LASP1, TRIM61, MEF2C, SMARCE1, MCC,
FPGT-TNNI3K, DDX59, RAB2A, PSME1, UBLCP1, KSR1, NDUFS1, CTNNBIP1, ZFAND5, ELAVL3, FGFR1, IMPACT, TIPRL, C2orf69, NPPC, ATF7IP2, DOK5, PRMT1, CXCL10, CPVL, COQ10B, ILDR2, RPS20, CHDH, MC2R,
UBXN10, CRABP1, MYADM, POLR3G, MYO19, WNK1, NLGN4Y, MTAP, MAP3K4, HRAS, MYO3B, ZBTB2, EXO1, GGCX, FBXO32, HEPHL1, ZNF532, BCAN, INAVA, TANC2, GPR37L1, DDR2, B4GALNT3, ARHGAP5, HOXD10,
PSME3, KLHL20, MEIS2, RGS2, SLC2A4RG, GSTP1, SPRY1, JPT1, AKIRIN1, RAB40B, FTO, ATP9A, LRP10, ONECUT2, FTCDNL1, HDGFL3, TENT5A, LRP3, ZNF207, TCF7L2, AARSD1, TTYH2, BTG1, ZNF827, LMCD1,
SERPINB9, ZBTB37, KIF14, CHEK2, TARS2, SOCS4, ZBTB38, ERAP2, DTL, NENF, NME7, TEX13D, TUBA3C, KPNB1, BAMBI, EEF2KMT, UTP15, TFAP2A, ASPNAT, SH2D2A, CPQ, ADAM23, PTGR3, HEY2, CUEDC2,
ATP1B1, APTX, HDIP1, HLA-DPA1, PINX1, VAMP5, PDE3A, SLC9A7, MICALL1, NRIP1, CD59, SCARB1, KLHL14, TENM1, RAPGEF5, SNAP47, ZNF331, KBTBD11, SERPINB1, GOSR2, CISD3, CAPN2, MAP4K4, CHMP1A, CRYBA1,
WNT5A, PDE6B, ETF1, ABHD8, KLHL9, DNAH7, ZC3H12C, ITPR1, BMAL1, PEG10, CERS6, AKIRIN2, GGNBP2, BORCS5, MAN2A1, GRWD1, ICAM1, OGFRL1, ARHGAP32, RRP15, CCNL2, KIF2A, INTS6, SELENOP, ZC3H13,
HLA-A, LGR4, PSMD1, TNFAIP8L2-SCNM1, LPGAT1, GAREM1, GRB14, GAMT, TPK1, GORAB, COMMD8, SCTR, SLC41A2, THEM4, TKFC, TM7SF2, GPD2, FAM167A, GPR27, PSAT1, PKD1, PSMD2, DDI2, LITAF, NOP9,
P2RY8, CARMIL1, CNDP2, PAQR4, KDSR, MIF4GD, POLA2, CRISPLD1, SMU1, HOXC8, ZNF18, GFRA2, SMAD1, ISYNA1, KIF21A, RC3H1, RPL12, NME4, PLAAT3, POU3F2, ARF6, CD63, AIG1, RXYLT1, BAZ1A,
SERPINC1, COX5B, DRG2, WSB1, JADE3, GABRA4, INHBA, TEPSIN, BFSP2, BLVRB, LETM2, PLXNA2, DMRT2, PSTPIP1, RWDD2B, AFF3, NR2F1, ERO1B, ACVR1C, PTPN18, GRIA1, ARL8A, USP36, RRP1B, EPRS1,
CCL5, HERC5, SGO2, PHF21A, ASMTL, SLC39A6, HACD4, PNO1, UBA6, INPPL1, HDX, RBIS, HLA-DRB3, ERICH2, AMDHD1, FDX1, IRF4, GPR55, PLEKHM1, CTBP2, CNOT1, SLC6A4, CTXN3, SP2, TACC1,
TP63, USP46, MRPS21, PRELID3B, GLS2, UCHL5, IRAK4, ZNF670, FKBP11, PHRF1, AATF, HINT2, SHB, CD58, C2CD4D, NCAPD3, MX1, EED, MFSD2A, TMCO1, TRPA1, PERM1, GOT2, MGST3, PDE2A,
SDAD1, ITGA4, LARP6, ACAA2, PARP4, HSBP1L1, UBE2I, BATF3, SUZ12, SEPTIN5, LYN, CEP15, ABCG2, CXCL9, SMIM14, TMEM184A, TACC3, REEP5, NDST4, SH3TC1, KCTD15, NPRL3, CBX1, RPRD2, MARCHF7,
UPF1, POLR3C, FGF9, DNAH8, TREH, RORB, RNF157, NKG7, PRCC, AKT3, NFKB1, KIF4B, SNX11, BEND4, ELF4, RAB8A, NCOA1, OSBPL1A, LGALS3, MFSD6, UFC1, STEAP3, C1QTNF3, MDGA1, CTNNAL1,
METTL8, KRTCAP2, NR4A2, LAMC1, HOMER2, CTPS1, CRACDL, PPP2R5E, POC5, CD160, EVC2, DPAGT1, MYO1D, PTPRM, NPLOC4, NDUFB9, SLC25A2, PDPK1, GABPA, C1orf21, TANGO2, NBEAL1, METTL13, PFN2, VASH2,
PLOD2, NDUFA3, SPACA3, CTTN, UBAP2, SH3RF2, SLC13A2, ATP5MG, SPATA3, ZNF462, MED7, TRIB1, MCL1, MAST4, MIA3, HAX1, ATP6V0C, CLSTN1, POU3F3, METRN, NAV2, GNPDA2, SRD5A3, TLK1, KCTD3,
FAM13C, KL, TYW5, TOMM7, ASB2, DNAH11, PPP2R2A, IRAG2, BBS10, CEBPA, NAB1, MRPS27, RIPK1, PGGHG, TUBA1C, TXNL1, IPO5, ARL17B, NFATC2, STOML2, CDK6, CDKN2B, MEF2D, TRERF1, CD109,
RAB34, ANKRD30BL, NFKBIA, SCD5, CDK11B, FARS2, MAPK6, EFNA5, HMGN5, TXNL4A, GMIP, MRPL55, FOXO1, SMIM15, LYSMD1, JDP2, EHD3, YAP1, NDUFA6, CPNE4, EDARADD, EFHD2, CAMSAP2, JUN, HNRNPH1,
MAPK1IP1L, PMEPA1, HIF1A, IKZF1, THUMPD2, IL21R, MTPN, OTUB1, TBL1X, HIPK2, LRP8, ZNF316, DNAJA4, PSPC1, SGCB, NCOR2, POU4F1, PKP4, PPP1R1C, FKBP4, BPNT2, GLRX2, PGP, SLC43A3, ZEB2,
BATF, CD2, SNX19, GRB2, EIF3B, CHSY3, KANSL1, NETO2, ARV1, NECTIN3, SPATS2L, ARB2A, HSD17B4, ZNF281, PPP2R5A, NAA30, SETD6, SEC11C, RDX, GPATCH2, AGAP1, YAF2, SRRM2, RASSF10, INKA2,
CXXC4, C1orf35, AFF2, TELO2, CYP2C18, FBP1, KLF7, SKIL, DUSP8, MACC1, SYT12, SUPT20HL1, GPHRA, FIG4, TMEM98, CDR2L, JMJD8, METTL21A, HLA-E, CSNK2A2, NMT1, GPR88, LARGE1, GET4, ARPC5L,
SEPTIN11, ARPC4-TTLL3, THEM5, PLEK, VANGL1, TRIM11, TBX21, FSAF1, PRDX5, XPO1, RBPMS, TRIM38, GADD45GIP1, SORBS3, CEP120, EGFL6, NSG1, LTF, YBX1, APBA1, COG1, PCNT, ARPC1B, COPA, SESTD1,
TLE4, IGF2BP2, HEATR3, HEXIM1, SPC24, CUEDC1, CCR5, FGR, VCF1, SATB2, PHLDA3, FKBP3, CIDEB, RPL18A, NCR1, DIMT1, GPC1, ELOB, USP13, TBKBP1, NAXE, CCNT1, SIX3, ITGB1, TRIM36,
CTSC, COPS6, CDCA7L, MICOS10, NDUFA13, CCT3, USP25, GAP43, ARHGEF12, PIGM, LEPROT, ARHGAP21, SLC12A2, UROD, ZNF700, ACTL10, PARP1, TP73, PSMD14, POGK, MITF, MYO6, ARL5A, PPP2R3A, MT1E,
SPRYD7, MAT2A, BAG1, BSG, SLC39A14, RAB31, SLC25A19, SV2A, BARD1, FOXB1, CTNNA1, PRKCB, SUGT1, MARK1, MLXIPL, PYROXD1, RB1, USP9Y, ZNF473, CLU, CFAP418, PPFIA2, YIPF5, CCDC152, ANKRD50,
TMEM183A, BHLHE22, PARD3, AUP1, EMG1, GFM1, FDXR, AKAP8, NOL6, ZNF143, IMPA1, CFLAR, CIAPIN1, ANKRD18A, POGZ, KHNYN, GTSF1L, GZMH, EIF5, GSTM1, HOXC6, AMOTL1, COX19, TPM3, LLGL1,
ATP6V0E1, PAG1, SNX13, MSL1, RNF115, TOX2, H2BC14, CYP1B1, DZIP1L, BCL11B, FOXQ1, MEF2A, JMJD4, PRKCH, GATD3, FERMT1, SH3BGRL2, CYBC1, HNRNPD, G3BP2, PPP2R2B, DCAF12, PPP4R4, ERICH1, SMARCA4,
CUTA, ZDHHC14, PABPC1, MDM4, PITX2, ACTR2, LGALS8, TMEM127, TMEM74, HLA-DRB1, PLP2, IL17RB, ARFGEF3, TNIK, FAXC, ATP5MC3, FAM114A2, LRRC49, SFT2D2, SP3, MBD4, P2RY13, NDUFA10, TNF, AP3S1,
KLF9, SETBP1, ATP2B4, ATG12, NXF3, TRPS1, DIPK2A, DOK2, SHOX2, GLP1R, UGT2B17, TP53BP2, TNFRSF25, SEPTIN4, IGFBP3, NAGA, PCDHB11, ERC2, GNPAT, SCYL3, MRNIP, NDUFA2, SMAP2, ASRGL1, DYRK1A,
HEY1, ALPK2, CCDC102A, BEX3, CACNB1, ELAC2, TNIP2, ANKRD52, CRYZL1, KITLG, CHCHD7, MIEN1, JPT2, JAM2, FOXC1, HIVEP3, TCIRG1, ZFAT, C2CD5, NUP62, H1-1, SLC2A13, PACSIN2, SAP30L, FAHD1,
PTCD2, SLC4A7, NSA2, GPT2, POMP, TTF2, ACER3, RABGAP1L, DNAJC15, CNTD1, CD81, MOGAT1, CLTA, CPNE8, SLC25A6, HIBCH, SNX18, PTPRD, DUS1L, WNT6, DHX9, UHMK1, ENGASE, TOB1, ANKMY2,
ANGEL2, VCP, CDV3, YWHAZ, BZW2, SLC25A23, MAGEA6, SOCS6, ATP5PD, FLT3, CD27, SYT1, FLVCR1, KIF5C, NIBAN1, SDC2, HGSNAT, HOXC9, MPV17L2, FABP5, SCFD2, ELK4, NDUFAF8, HNRNPAB, CANX,
NPEPPS, TM7SF3, MAK16, XPR1, RPF1, PTPRC, BZW1, HLA-DOA, NLE1, C1QTNF9B, SPRTN, ELL2, ARHGAP30, GPRIN3, SIGMAR1, SLC4A3, CTSB, PMVK, PDLIM5, TIMELESS, CPPED1, CEND1, TXNL4B, ZNF704, CAV1,
FUT7, POLR1F, PRDM1, CYFIP1, PLK2, GGPS1, DCAF13, HOXD11, OASL, SDE2, NUDT17, SBNO1, PTAR1, GLIPR1L1, ELAPOR2, MYCBP2, FZD1, AP2B1, CD74, NR1D1, DEF8, HOXC10, CD274, DPYSL5, CYFIP2,
PRSS21, SLC28A3, ZFYVE28, PI4KB, WDR7, SRP68, SIRT7, TMEM218, TIMM10, PGGT1B, RUNX1, ELOVL1, GOLPH3L, MED21, USP17L2, CWC25, IPO9, RPS14, RUMY4, FLAD1, GPR87, CYP26A1, MRPL12, NUDT22, PERP,
LRRCC1, IL2RA, UBL4B, HABP4, MBNL1, SLC38A12, RORA, FBXL17, TSEN34, DSPP, SYNE3, TIMM17A, UBE2Q1, CHMP4B, RNASE1, BCAT1, CYP4V2, TNPO1, WIPF2, EMC2, SPART, RRAGC, DNAJC6, FBXL15, EFNA1,
CDX2, RPL13A, ZNF521, TBL3, TLX2, CCR1, AARS1, COX11, FRMD8, GPR161, CNST, RBM8A, UTP25, UNC80, EIF1AY, MYO10, MAP3K20, CADM1, ADGRG5, CHLSN, PHLDA1, SNX7, EMC9, SLC25A17, GALNT1,
SLC41A1, DCAF8, POU3F1, AGPAT3, URB1, DHFR, SCAF1, CA2, SH2D1A, MTG2, CDKN2A, FRMD6, TSG101, RNASEH2C, POTEF, CYRIA, DPEP2, THEMIS, SUMO2, IL10RB, TPRG1, JTB, PPP3CC, ZNF740, SOCS2,
LARP1, EOMES, CFHR4, UBE2D3, TUBB2A, CALM1
